# CRCGN015_MCF10A_48H:C03

Organism: Homo sapiens
Source: Harmonizome dataset Carcinogenome Chemical Perturbation Carcinogenicity Signatures
Set type: small molecule perturbation
Association: gene-small molecule perturbation associations by differential expression of gene following small molecule perturbation
Measurement: gene expression by L1000 assay

tryptamine 11.11 um perturbation at 48 h in MCF10A (Carcinogenome)

Increased expression (8):
MYLK, INTS3, SIRT3, RIC8A, PSMD13, ILK, VAMP5, AGL

Decreased expression (5):
DUSP6, NUP85, HERPUD1, SLC38A10, S100A8
